SON KD HUMAN GSE26888 CREEDSID GENE 890 UP
Homo sapiens, ChEA3 benchmark signatures

Content: genes that go up after a single transcription factor is knocked out, knocked down or overexpressed (GEO study)

Genes (271):
ABCC4, ACAT2, ACLY, ACTN4, ACTR3, ADAM9, ADM, AHNAK, AKR1C3, ALDH9A1, AMIGO2, ANXA3, ARFGAP3, ARID5B, ARL6IP1, ARL8B, ARMCX6, ATF1, ATF4, ATP5F1E, ATP6AP1, ATP6V1G1, AURKA, BAG3, BANF1,
BASP1, BLOC1S5, BMI1, BTBD3, BTG1, BUB3, BZW1, CAP1, CAPN2, CCN2, CCNB1, CCND3, CCT2, CCT6A, CD59, CDKN1A, CDKN1B, CDR2, CEBPB, CLIC4, CNBP, CNIH1, CNN3, CNOT7, COPB1,
CORO1C, COX6A1, COX7A2, COXFA4, CSRP1, CSTF3, CTNNB1, CYP51A1, DAB2, DAP, DAP3, DDX1, DDX47, DDX5, DHX15, DNAJA1, DNAJC15, DNAJC7, DRAM1, EEF1B2, EEF1D, EEF2, EFNA1, EIF3E, EIF3F,
EIF3L, EIF4A2, EIF4A3, EIF4B, EMP1, EPS8, ETF1, FAM114A1, FAU, FDFT1, FDPS, FIS1, FNBP4, FNTA, FTH1P5, GABARAP, GABARAPL1, GABARAPL2, GADD45A, GBE1, GCLM, GDF15, GLO1, GLRX, GNG12,
GPRC5A, GPX1, H4C3, HERPUD1, HEXB, HIF1A, HMGCR, HMGCS1, HSP90AA1, HSPA5, HSPB8, HSPE1, HTRA1, ID1, ID3, IDI1, IER3, IFITM2, IFITM3, IFRD1, IGFBP7, INPP5A, IPO7, IRS2, KRCC1,
KRT17, LAMTOR3, LBR, LGALS3, LIMA1, LIMCH1, LRRC47, LSM14A, MAP1LC3B, MAT2B, MMADHC, MORF4, MOSPD1, MRPL33, MRPL49, MRPS35, MSMO1, MT1E, MT1H, MT1HL1, MT1X, MT2A, MXRA7, NCOA4, NDRG1,
NFE2L2, NFIL3, NNMT, NPC1, NSA2, NSDHL, NT5E, NUCLEOLIN, NXN, OPN3, PABPC1, PABPC3, PCNP, PDGFC, PFDN5, PFN1, PLAC8, PLOD2, PLS3, PMAIP1, PMP22, PPA2, PPIF, PPP1R14B, PRC1,
PRKAR1A, PSMD7, PTBP2, PTPRK, PTTG1IP, PXDN, RAP1B, RARS1, RBM3, RBM4, RCN1, REXO2, RGS2, RLIM, RND3, RPL10A, RPL11, RPL24, RPL26, RPL27, RPL36A, RPL39, RPL6, RPL8, RPL9,
RPS14P3, RPS23, RPS25, RPS27, RPS27A, RPS27L, RPS29, RPS7, RPS8, RPS9, RSL24D1, S100A11, SAR1B, SC5D, SCHIP1, SEC24B, SEC61B, SERINC1, SF3B1, SH3BP4, SHLD2, SLC20A1, SLC25A6, SLC39A14, SLC7A5,
SLIRP, SLPI, SNRNP27, SNRPA1, SNRPC, SPCS2P4, SPOCK1, SQLE, SRI, STC2, STOM, STXBP1, TAGLN, TAGLN2, TARS1, TDP2, TES, TFG, TGFBI, TIMP1, TIPARP, TMBIM6, TMEM97, TNFRSF12A, TNPO1,
TOB1, TPM1, TSLIG3A, TSPAN13, TUBA1A, TUBA4A, TUBB6, TUFT1, UAP1, UBE2E1, UBE2G1, UBE2S, UFC1, VAPA, WDR1, WDR73, WNT5A, XPOT, YBX3, ZMIZ1, ZNF146
